# CRCGN013_HEPG2_24H:H02

Organism: Homo sapiens
Source: Harmonizome dataset Carcinogenome Chemical Perturbation Carcinogenicity Signatures
Set type: small molecule perturbation
Association: gene-small molecule perturbation associations by differential expression of gene following small molecule perturbation
Measurement: gene expression by L1000 assay

methacrylonitrile 20.9 um perturbation at 24 h in HEPG2 (Carcinogenome)

Increased expression (40):
- SLC27A3 (solute carrier family 27 member 3)
- UBQLN2 (ubiquilin 2)
- GNAI1 (G protein subunit alpha i1)
- CEP57 (centrosomal protein 57)
- CTSL (cathepsin L)
- SFTPB (surfactant protein B)
- MAPKAPK5 (MAPK activated protein kinase 5)
- TESK1 (testis associated actin remodelling kinase 1)
- NSDHL (NAD(P) dependent 3-beta-hydroxysteroid dehydrogenase NSDHL)
- CCNF (cyclin F)
- CERK (ceramide kinase)
- EGF (epidermal growth factor)
- CEBPZ (CCAAT enhancer binding protein zeta)
- RNFT1-DT (RNFT1 divergent transcript)
- TPD52L2 (TPD52 like 2)
- PITPNC1 (phosphatidylinositol transfer protein cytoplasmic 1)
- HLA-DRA (major histocompatibility complex, class II, DR alpha)
- DYNLT3 (dynein light chain Tctex-type 3)
- PACSIN3 (protein kinase C and casein kinase substrate in neurons 3)
- SMUG1 (single-strand-selective monofunctional uracil-DNA glycosylase 1)
- AAMP (angio associated migratory cell protein)
- NTAN1 (N-terminal asparagine amidase)
- IKBKE (inhibitor of nuclear factor kappa B kinase subunit epsilon)
- ZNF263 (zinc finger protein 263)
- DNMT3A (DNA methyltransferase 3 alpha)
- PIGG (phosphatidylinositol glycan anchor biosynthesis class G (EMM blood group))
- RIPK4 (receptor interacting serine/threonine kinase 4)
- SMARCAL1 (SNF2 related chromatin remodeling annealing helicase 1)
- IKZF1 (IKAROS family zinc finger 1)
- GRID1 (glutamate ionotropic receptor delta type subunit 1)
- MIS18BP1 (MIS18 binding protein 1)
- ETNK2 (ethanolamine kinase 2)
- CRTAP (cartilage associated protein)
- PRDX5 (peroxiredoxin 5)
- MMP2 (matrix metallopeptidase 2)
- SEPHS2 (selenophosphate synthetase 2)
- CCNH (cyclin H)
- SLC2A4RG (SLC2A4 regulator)
- SEZ6L2 (seizure related 6 homolog like 2)
- SNX7 (sorting nexin 7)

Decreased expression (40):
- CCNB2 (cyclin B2)
- CDC20 (cell division cycle 20)
- TARBP1 (tRNA guanosine 2 -O-methyltransferase TARBP1)
- CDKN1B (cyclin dependent kinase inhibitor 1B)
- LDHD (lactate dehydrogenase D)
- SCAND1 (SCAN domain containing 1)
- ADI1 (acireductone dioxygenase 1)
- OXA1L (OXA1L mitochondrial inner membrane insertase)
- SLC7A5 (solute carrier family 7 member 5)
- DHRS7 (dehydrogenase/reductase 7)
- GTPBP8 (GTP binding protein 8)
- CD320 (CD320 molecule)
- MAPK13 (mitogen-activated protein kinase 13)
- TLR4 (toll like receptor 4)
- TLCD3A (TLC domain containing 3A)
- PCNA (proliferating cell nuclear antigen)
- HEATR1 (HEAT repeat containing 1)
- ST6GALNAC2 (ST6 N-acetylgalactosaminide alpha-2,6-sialyltransferase 2)
- CHEK1 (checkpoint kinase 1)
- WASHC4 (WASH complex subunit 4)
- PTPRZ1 (protein tyrosine phosphatase receptor type Z1)
- VDAC1 (voltage dependent anion channel 1)
- CZIB (CXXC motif containing zinc binding protein)
- IGLL1 (immunoglobulin lambda like polypeptide 1)
- EREG (epiregulin)
- ARHGAP22 (Rho GTPase activating protein 22)
- TES (testin LIM domain protein)
- DNTTIP2 (deoxynucleotidyltransferase terminal interacting protein 2)
- PDCD1LG2 (programmed cell death 1 ligand 2)
- CTC1 (CST telomere replication complex component 1)
- CYBA (cytochrome b-245 alpha chain)
- LMTK1 (lemur tail kinase 1)
- MYL3 (myosin light chain 3)
- COLGALT2 (collagen beta(1-O)galactosyltransferase 2)
- PCDH9 (protocadherin 9)
- RIPOR1 (RHO family interacting cell polarization regulator 1)
- HRC (histidine rich calcium binding protein)
- KAZN (kazrin, periplakin interacting protein)
- TM9SF3 (transmembrane 9 superfamily member 3)
- KRT34 (keratin 34)
